Organism: Homo sapiens
Source: CM4AI KOLF21J CRISPRi Gene Perturbation Atlas, Harmonizome

Up-regulated genes (202):
OR52N2 ABCA13 TF PRSS33 SCN10A GATA6 SEPTIN12 LOC124900192 ANKRD33 TBX3 GATA3 TMEM235 RLN3 DRC1 KLLN CXorf58 OPRM1 DNAH6 PLEKHS1 SPINK4 PRR20G TRAFD1 SLC22A13 MOG TPCN1
CEP295NL SLC17A8 NPR3 LOXL4 CARD18 SYNGR4 SLC39A12 GLT1D1 IQCF3 RNF224 SCRT2 CYP2J2 NPC1L1 ANKRD2 CCDC154 SERPINB5 FAIM2 IL22RA2 IDI2 ANKRD40CL CIMIP4 PTGFR TNFRSF14 VHL LGALS9
CLTRN CD8A EXOC3L1 RIIAD1 MYO5A OXR1 MAT2B LRRC15 TBXT TMEM119 RAD18 KCNK15 TEKT5 GDNF ROCK1 RBM4B TAF12 CCDC17 WFDC1 TNFSF11 CRH TICAM1 SLC6A5 GPR26 BRDT
EPO PPM1H HCAR1 FAM187B FGF12 ANKK1 COL1A1 PCP2 TSPAN8 AGT RSAD2 CA6 PRSS21 NOVA2 FMO3 ARHGAP6 TEX55 MLN ROM1 ZKSCAN7 FGD4 CSTL1 SAMD7 LAPTM5 BEX3
REN RFX6 TBL1X TTC7A LILRA6 FOXD1 ECM1 CATSPER3 TAS2R5 CNOT11 ACR ACER1 CTXND1 TGM1 GPR52 ITGB7 LRTM2 CEACAM20 PDSS2 ORM2 SYT5 SOAT2 NXPH4 NGRN FBXO25
TAPBP CALM1 TAS2R41 SLC10A6 ASCL2 CST7 PTPRS XCR1 PRELP FOXL1 PNLDC1 YTHDF2 C6 TCEA1 HS3ST6 GALR3 SH3YL1 LY6H ERAS STING1 NOTCH2NLB TOPAZ1 PLAAT4 WDFY1 UBL5
RASA1 ALG10B SLCO1B3 SLC5A11 GHRH PRSS51 IRX4 ENPP6 GRAP2 TIRAP AKR1C2 KCNK4 MMRN1 PIK3R5 DDX5 TNFRSF13B CFI C9orf152 IL12A AXDND1 ADIRF ATR SIRT5 GFI1B EFCAB9
PALMD MAJIN TMSB15A ATRIP FMR1NB CCNA1 TNFRSF10C NBN CD177 TMEM220 ERFL KCNK7 HMX1 PEAK3 KLF12 GSTT2B MYOCOS IL33 POTEI CIMIP3 TFR2 TMEM47 PCDHB1 XKR6 CCDC185
PLK5 DUOXA1

Silenced gene: COL4A2
